Organism: Homo sapiens
Source: Enrichr library LINCS L1000 Chem Pert Consensus Sigs
Set type: genes differentially expressed after treatment with a drug or compound
Resource: https://maayanlab.cloud/sigcom-lincs/#/Download

Up-regulated or higher (246):
SLC25A14, LGALS3, UQCRFS1, GOLGA8A, S100A2, LPXN, SRSF1, KRT6A, TM4SF1, APOH, PHB2, PLAU, PKP3, TBL1XR1, CD200, ADAMDEC1, AURKB, FGF13, FGFR2, NDNF, EIF5, PLXNB2, LMO4, MFHAS1, UBE2S,
EPS8, NR1H2, ADAMTS1, SATB2, ACTG2, KIT, ABCG2, CD40, TEX10, CEP57, CHRDL1, PCSK5, KRT7, INPP4B, ZBED5, KDM5D, CNN1, TMEM158, CTSB, LSM1, HIC2, DIO2, MRC2, ACTB, CXCL12,
ESD, RAMP1, WT1, MRPL15, ANKRD28, SHC1, EIF1AY, TAGLN2, ACSL5, MRPL42, SUV39H1, NLGN4X, NPTX2, CADM1, JCHAIN, TAX1BP3, NES, SPRR3, PPOX, PBK, CLTC, PAEP, PCP4, ZNF589, UGT2B17,
BMP4, SLC26A3, BAG2, CA2, EDN3, PDLIM4, DUSP5, ZG16, UXS1, NUP37, RBM38, DUSP2, SLC25A24, SLC34A2, APLP2, TSC22D1, FZD6, POLR2I, GAL, PEG3, PRELP, AQP8, KLK7, AOPEP, EGR3,
ZNF586, APOBEC3B, MT1F, CCNF, DSTN, XPO7, MRPL48, PFDN4, DDX3Y, KLK8, TMOD1, ATP2B1, FOSB, HPGD, TIAM1, TYRP1, CHMP2B, CCK, SEMA4C, CAVIN3, FILIP1L, SPON1, CFH, MDFIC, TSPOAP1,
GDE1, GRAMD4, WDR1, KLF4, ANXA1, MITF, TXN, PBX3, TNC, ELP1, ATP2B4, TMEM43, GYPC, MICALL1, INTS8, PRKCA, HNRNPA0, SPINK5, FRY, MPZL2, CRABP1, DEFB1, ZBED2, KRT18, CRIP2,
NMU, KRT8, RRAS2, KLK10, GPNMB, DHRS11, SPRR1B, RAI2, BOP1, CYC1, CHIT1, CASP8, HOPX, KLHDC8A, SST, SCNN1A, TACC1, TGFBR2, BIK, ATP6V1D, GCG, MRPS28, NLRP2, DLD, FXYD5,
GGT1, PLN, MMP7, SLC16A5, PRKCB, EPHA3, ANXA4, CD9, RBPMS, EMP1, FOXA2, TNS3, HDAC1, RCN2, PGC, AKR1B10, BZW2, MRTO4, WWTR1, TFEC, VPS28, SMTN, UQCRC2, RPS4Y1, TFAP2C,
UBE2N, ARHGAP44, ALDH1A1, CLIC5, OSBPL10, FAM3C, MT1E, TMPRSS3, NSG1, ID3, ESR1, MCL1, LMOD1, MS4A12, NID1, GPA33, SOSTDC1, RELN, CLTB, PSMA1, SINHCAF, ADAM19, ILK, MICAL2, GUCA2A,
SPRR1A, CST6, MAL, FOXF1, JUNB, P2RY14, GJA1, SELENBP1, MTERF3, AMIGO2, EXOSC4, TFRC, RAB11FIP1, BTBD3, DHRS2, CEACAM7, LPCAT4, TGFBI, RIPK4, SDC2, PPP1CB

Down-regulated or lower (245):
NEFH, SLC7A7, LAP3, CEACAM5, THBS1, KCTD12, F5, PIP4K2A, ZSWIM8, CTNNBL1, SPG11, FKBP11, PIP, MGP, GPATCH8, VWF, TOM1L1, MTUS1, CEACAM6, PNMA2, SOBP, PALMD, C1QB, RBM34, PPM1H,
IL6, FCN1, S100A8, PLIN2, MYRIP, ITGAM, STUB1, HMOX1, SLC39A6, BCL11B, PIKFYVE, LIMCH1, S100A12, PLAAT3, COL4A3, ANXA6, LGR5, CD163, PILRB, MTR, RET, ITPRID2, SERPINA1, FCER1A, FBLN2,
SCGB2A2, DNAJB6, TFF1, GTF2IRD1, CRTC3, PFKFB3, S100P, KLF11, SRPX, MFAP2, DST, LAMP1, MAP3K8, PLA2G4C, MARCKS, NPY1R, AKR1C2, IFI6, CAST, CRISP3, EPB41L3, DIPK1A, RHOBTB3, ALOX5, ANGPTL4,
DEFA4, NFE2L1, LTF, TBC1D31, CTSV, CX3CR1, MAOA, UGT8, PSD3, AKR1C3, KIF5B, TBC1D9, TBC1D4, CLC, PPBP, ZW10, FBN2, NQO2, SYNJ2, GUCY1A1, PIK3IP1, PDZD8, WIPI1, STEAP1, CCDC86,
MRPS16, NAMPT, SAMSN1, MTCL1, TREM1, KCNK12, AZGP1, G0S2, AGTPBP1, ZNF423, TXNIP, CPT1A, BEX1, PTX3, TMSB15A, CDV3, S100A9, CPS1, TSPYL5, ANXA3, STK38, SQSTM1, ASAP2, STK10, ABHD6,
BASP1, DDIT4, ATP1A2, IGFBP4, CEACAM8, AKR1C1, UCP2, SARAF, ELOVL5, MGAM, P2RX5, ZBTB38, CLDN4, DDAH1, CPE, ADCY1, RGS5, ARID4B, RTN1, POMZP3, ENPP4, NFATC3, RAB29, TYROBP, CD14,
PAX5, RUNX1T1, TCN1, C3AR1, DDIT3, CSF2RB, IFI30, TOMM20, DACH1, EGFL6, PCK2, MICB, MAFB, RAP2A, DCLK1, MFAP3L, BPI, MORC4, IPO13, THBS4, CYP26B1, SCD, CXCL8, LOX, HSPA6,
FTH1, ALDH1L1, ADM, CYP1B1, DEPP1, RFNG, NSDHL, NUPR1, CYBA, GATA3, ICAM2, MAP7, LHFPL6, SLC6A14, BCAS1, MTHFD2, UPF3A, DYSF, FCGR3B, TNFAIP6, STC2, CST7, ADD3, IFI44L, PRG2,
CNPY3, RHOB, GRB14, PKP4, FERMT2, ANKRD11, CDK18, CRISPLD2, FPR1, TUBB2B, BGN, APOD, FGR, CAPN3, PNRC1, ACKR3, RAB40B, SHTN1, GPR37, PTGES, VEGFA, AUTS2, N4BP1, ZIC1, BANK1,
C5AR1, LPCAT1, AGTR1, ZDHHC11, SMC1A, IFNGR1, HIP1R, ACSL1, STXBP2, WAC, CXCL3, MICAL1, CHI3L2, CA12, RETREG1, INSM1, AQP9, IFIT1, PRRG1, TPD52L2

Gene set: Dibenzepin
